Set: BRD-U74615290_-666_MCF7_6.0_h_10.0_um
Species: Homo sapiens
Database: Harmonizome dataset LINCS L1000 CMAP Signatures of Differentially Expressed Genes for Small Molecules
Set type: small molecule perturbation
Association: gene-small molecule associations by differential expression of gene following small molecule perturbation
Measurement: gene expression by L1000 assay

Increased expression (21):
- 1060P11.3
- CAV1 (caveolin 1)
- CCN2 (cellular communication network factor 2)
- CDC42EP3 (CDC42 effector protein 3)
- DEFA4 (defensin alpha 4)
- EMP1 (epithelial membrane protein 1)
- FHOD3 (formin homology 2 domain containing 3)
- H1-2 (H1.2 linker histone, cluster member)
- H2AC6 (H2A clustered histone 6)
- HBEGF (heparin binding EGF like growth factor)
- IGF2BP3 (insulin like growth factor 2 mRNA binding protein 3)
- JAG1 (jagged canonical Notch ligand 1)
- MXRA5 (matrix remodeling associated 5)
- OLFM4 (olfactomedin 4)
- RELB (RELB proto-oncogene, NF-kB subunit)
- SCG2 (secretogranin II)
- SERPINA5 (serpin family A member 5)
- SST (somatostatin)
- TAGLN (transgelin)
- TBX3 (T-box transcription factor 3)
- THBS1 (thrombospondin 1)

Decreased expression (32):
ATF5 BCAS3 BPTF CD58 CKS2 FBP1 FUT8 GABPB1 GTPBP8 H4C3 HLA-DQA1 HMG20B HMGCS1 HOPX HOXA5 HPGD IDI1 INSIG1 JMJD6 JPT1 LAT2 MBP ME1 MSMO1 MYH10
NUP85 PARP2 PHACTR2 PLEKHB2 SGK1 TUBD1 UBE3B
